# 24hr naproxen

Organism: Rattus norvegicus
Source: Enrichr library TG GATES 2020
Set type: genes differentially expressed in rat or human cells and tissues after a compound
Resource: https://toxico.nibiohn.go.jp/english/

Genes (1770):
Cyp4f4, Gstt1, Bet1, Phyhd1, Htatsf1, Tnfrsf9, Tcea3, Klc4, Atxn2, Akr1c1, Inhbc, Dsc2, Fads1, Tmem263, Epb41l1, Plpp2, S100a4, Ier2, Atp2b2, Slco1b2, Coq10b, Magt1, Cmpk2, Aldob, Clec12a,
Angptl3, Edrf1, Tmem230, Fkbp4, Tardbp, Sbno2, Herc4, Sult1b1, Depdc7, Galnt11, Tspyl1, Ube2h, Apon, Myo1d, Nus1, Rad17, Arcn1, Plpp3, Adamtsl2, Mmp24, Swsap1, Dnaaf9, Atp5if1, C14h5orf52, Fxyd1,
Slc25a10, Rbks, Soat1, Cxcl13, LOC100910973, Mars1, Ivd, Arl5a, Abi3bp, Ythdf1, Psmd11, Ackr4, Acadsb, Ets2, Sord, Pcp4l1, Fah, Smarca2, Dpp4, Ttc23, Urad, Mfhas1, Cth, Fgr, R3hdm2,
Emcn, Ackr3, Sh3gl3, Pls3, Arfgap3, Micu2, Pcdh18, Unc50, Snrpf, Lipa, Gsap, Clpx, Lipc, Fcgr3a, Tsc22d2, Avpr1a, TMEM167, Mat2a, Enpp2, Enpp3, Igfals, Selenos, Asns, Osgin1, Ufl1,
Tango2, Ugp2, Gsdmd, Plpp5, Paox, Kdm5a, Phldb2, S1pr1, Arfip2, Por, Ezh1, Ssx2ip, Rnps1, Sugt1, Ebag9, Yif1a, Cacna1f, Ang, Surf4, Vasp, Rad23a, Arhgap18, Msra, Smyd2, Ugt2b1, Cdc50b,
Xbp1, Amigo3, Pomgnt1, Spon2, LOC102557498, Wfdc21, Apol7a, Pex19, Xylb, Lamc2, Ppp1r15b, Nfix, Slc30a7, Mccc2, Smpdl3a, Akr1e2, Zfp574, Srbd1, Ddx50, Dap, Acbd3, Ppia, Slc66a2, Magohb, Glt8d1, Cldn10,
Entpd5, Slc33a2, Slbp, Lrat, Cisd2, Pink1, Ube2e3, Polr3d, Oxnad1, Cygb, Idh2, Kyat1, Inip, Tvp23b, Lipe, Atosa, Mtmr6, Ppib, Kynu, Rassf6, Kiaa0040, Akr1c3l1, Napsa, Cdo1, Arfgap1,
Zfp664, Copa, Pigp, Upf3b, Hmgcs1, Trim3, Dlgap1, Esd, Dmac2l, Crip1, Nomo1, Mro, Morf4l2, Ablim3, Fam114a1, Gcnt2, Arl1, Hebp1, Cfap20, Rpl13a, CGCT, Asxl3, Pltp, Gnat1, Specc1,
Sorbs1, Osbpl1a, Ap3m1, Asph, Srp68, Fech, Dao, Slc30a10, Nde1, Aspdh, Csnk1d, Sash1, Disp2, Insig2, Ass1, Stac3, L2hgdh, Eppk1, Ldhd, Sars1, Cog3, Tfg, Hsp90b1, Gstz1, Abcg8,
Eif3b, Pex14, Gas2, Cdv3, Dpys, Apmap, Ubr2, Eps8l2, Mgat2, Cyp2u1, Ppfibp2, Jam2, Tstd3, Pcsk5, S100a9, Plrg1, Csf1, Jun, Lsm8, Lgals3, Myd88, C1qtnf1, Nmral1, Hsd17b2, Tceal9,
Lrrc61, Zcchc8, Nqo1, Hps3, Copg2, Hoga1, Rprm, Akr1c14, Dnaja1, Ppargc1b, Gpc4, Il7, Ccdc107, Smim11, Kyat3, Cebpz, Anxa4, Eif3i, Nat8, Lysmd3, Lrtm2, Pdk2, Ntpcr, Gadd45a, Spcs2,
Ost4, Epb41l5, Large1, BCL2A1A, Ajuba, Osbpl11, Lcmt1, Igtp, Sec16a, Rnf138, Sigirr, Fgf1, Mafb, Hmgcr, Mkks, Tmem106b, Snx8, Pnn, Plxnb1, Hmgcs2, Fermt2, Itgb1bp1, Tpcn1, Lama3, Slc35b1,
Yars1, RPL31-PS25, Elk3, Lgr4, Snx4, Nktr, Arhgef28, Glud1, Psmb9, Smad7, Igsf6, Lect2, Cav2, Cars1, Csrp1, Lgsn, Gnl3, Fam184a, Foxn2, Irak3, Prodh2, Pik3c2g, Sclt1, Pon3, Alg12,
Sh3bp4, Ano7, Cpne8, Smoc1, Nmb, Ube2v2, Trim26, Eprs1, Cmtr1, Cyb561, Hid1, Ankrd37, Cela1, Slco3a1, Arf4, Tbpl1, LOC102550606, Mettl23, Rhoc, Dyrk2, Ripk1, Myo1f, Stat3, Slk, Dynll2,
Itgb1, Recql5, Smim14, Dcxr, Eif1ad, Slc4a4, ZNF25, Slc30a1, Aqp11, Chn2, Rmnd1, Kcna2, Isoc2b, Palmd, Slc37a4, Tmt1b, Ikzf5, Camsap2, Trim2, Grem2, Rdx, Ubxn2a, Atf5, Scn1b, Kdelr2,
Hsd3b7, Selenbp1, Slc7a6, Otud5, Armcx3, Ikbkb, Lman1, Nfib, Luc7l1, Gnpat, Tmcc3, Bbs7, Fndc3b, Bfar, Krt18, Copb2, Itpk1, Dab2ip, Slc30a5, Gamt, Scfd1, Sc5d, Abcc2, Mfsd11, Cd14,
Qdpr, Gucy1b2, Cgref1, Ripk4, Bcl10, Pla2g12a, Eef1akmt2, Suox, Dpagt1, Atp2a2, Cyp3a23-3a1, Akr1c3, Rfx7, St3gal1, Adh4, Erh, Hm13, Lrrc59, Serpina11, Ssr1, Rpl23a, Cfh, Galm, Phlda3, Gmpr2,
Plaa, Arl2, Slc7a7, Pgpep1, Pex11a, Got1, Rbm15, Mpc1, Fndc3a, Arhgap24, Cpped1, Sec63, Pdia3, Cideb, Glyat, Tifa, Pyy, Mtfr1, Tbc1d15, Mcrip2, Agpat2, Ttc9c, Siae, Ttpa, Capns1,
Ipo4, Slc1a2, Uggt1, Mgst3, Lurap1l, Sec11a, Atg13, LOC102550824, Tef, Tjp1, Fuca2, Pm20d2, Cggbp1, Steap1, Sod2, Gjd3, Mcf2l, Tbl1x, Adck5, Krt6c, Gpld1, Cbr4, Ccn2, Rpa1, Tmed9,
Gstm7, Lbp, Ehhadh, Nfe2l2, Klf10, Kng2, Qng1, Rnd1, Gne, Aldh5a1, Acp3, Fbn1, Mthfr, Pgk1, Snrpa1, Emilin1, Narf, Plcb1, LOC102547700, C10h17orf58, Edem1, Sorl1, Mipep, S100a8, St6galnac4, Mdfic,
Acsl1, Ltn1, Gbp7, Rhbdd1, Upp1, Hsd17b11, Slc35c1, Awat1, Sqle, C1qtnf4, Kdelr3, Fmo5, Pygl, Gusb, Mt2, Rnase4, LOC102554026, Dhrs4, Rab4b, Kdm7a, Fkbp11, Gpt, Tbc1d8b, Dusp6, Reep5,
Sat2, Ghrl, Paqr9, Gga2, Ttc36, Dnajc12, Hdac2, Rassf8, Elapor1, Ube2j2, Hsd17b7, Mims1, Bnip2, Armc9, Rnf181, Mtap, Aox1, Sik2, Add3, Hyal3, Kdr, Vps37a, Hfe, Cldn25, Ikbip,
Mgll, Cyp39a1, Prrc1, Adhfe1, Hagh, Il1rn, H6pd, Slc9d1, Cyp2g1, Bmp4, Cimap1b, Bend7, Tcf7l2, Uroc1, Slc45a4, Sesn2, Tpst2, Coro1c, Sema4a, Nab1, Rangap1, Kmo, Fahd2a, Tex264, Txlna,
Clybl, Bdp1, Slc2a5, Phtf1, Gpt2, Ift20, Xpnpep2, Poteml2, Cttn, Abcd3, Myl9, Hacl1, Uso1, Papola, Gas6, Fbxo46, Ier5, Dimt1, Psph, KIS2, Slc3a2, Lactb2, Plod3, Hyou1, Rpa3,
Acly, Abat, Maf1, Cxcl12, Cyp2a2, Trappc6b, Cxcl1, Tfr2, Cyp2e1, Bhmt2, Dut, Mdm2, GM10698, Glyatl2, Ugt2a1, Odc1, Serpinb1a, Rbm17, Kank1, Gngt2, ZFP750, Slc23a2, Arhgap42, Sardh, Tfrc,
Hdc, Lrrfip1, Ca2, Ftcd, Pnkd, Ltbp1, Pprc1, Rnf125, Efemp2, Mlxipl, Tmem163, Znrf1, Ubn2, Mpdz, Rab3gap2, Cyp2j4, Polr2c, P3h1, Mlec, Tmem185a, Bud31, Cmbl, Srf, Map3k8, Plin2,
Mbnl3, Aopep, Ube2s, Adipor2, Hmox1, C1S1, Selenok, Reg3b, Fmo3, Etnk2, Plod2, Golt1b, Fabp5, Inmt, Hpd, Nos1ap, Id4, Dhtkd1, Yipf5, Shb, Foxk2, Twf1, Ctla2a, Alas1, Ddc,
ELOBL, Cope, Mid1ip1, Gadd45b, Ifrd1, E2f4, Bmf, Sds, Rb1, Rgl1, Esr1, Tsc22d3, C4bpb, Klhdc7a, Ptpn1, Phlda1, Hspa14, Slc39a4, Fabp4, Spryd3, Slc26a1, Arl2bp, Rnaseh2c, Khk, Wdr73,
Ufm1, Cars2, Cpt2, Itgb3, Pcbd2, Gcdh, Btg2, Sema3c, Ube2g2, Vps26a, Nab2, Hyls1, Rasl12, Ddit3, Hars1, Nim1k, Nutf2, Faap20, Prodh1, Fbxl12, C1galt1, Nek6, P2ry14, Tppp, Fsd1l,
Sar1a, Slain2, Nmrk1, Alkbh7, Vstm2l, Saraf, Zfat, Kdelr1, Itga7, Tmem39a, Fzd4, Mapkapk2, Stom, Gclm, Mims2, Rpl4, Tnpo1, Nnmt, Gls2, Nfkb2, Elmo3, Aldh9a1, Ap3s1, Tmem97, Gjb2,
Hibadh, Ddt, Tmem208, Ifitm3, Rpn1, Tmed3, LOC102550246, Rras, Ifitm1, Rnf103, Agl, NAT8F6, Manf, Ccnd1, Poglut2, Nudt12, Sertad1, Rab21, Ipp, Mthfd1, Tom1, Fam111a, RGD1559600, Snapc3, Spink1,
AK3L2-PS, Map7d1, Cant1, Bola2, Reep3, Shq1, Ces1c, Aldh3a2, Acot2, Atxn7l1, Zfp260, GM11575, Gclc, Cdh13, Gbe1, Ifnar2, Slc6a6, Ranbp2, Mocs2, Marveld1, Zfp180, Baat, Prkaca, Fbxl5, Nox4,
Eepd1, P4ha1, Prkx, Mtmr4, Sccpdh, Rin2, Zfp354a, Dnajc3, Sez6, Thrsp, Albfm1, Mrpl15, Pop4, Hypk, Ubxn4, Fxyd5, Ehd3, Perp, Tm9sf3, Reep6, Zfp61, Nadk2, Bambi, Fam216a, Scly,
Stx5, Rps3, Pelo, Lman2l, Chpf2, Gulo, Aldh1a1, Slc2a2, Agmat, Cnpl, Erp44, S1pr2, Ptms, Il6r, Rps5, C12h12orf76, AKR7A5, Cd302, Scrn1, Timp2, Pxmp2, Ppdpf, Aqp8, Ddb1, Meox2,
Ctsf, Cd2bp2, Grb7, CBM2, Lgals1, P4hb, Onecut2, Sult1c2a, Slc39a10, Fdps, Grk6, Hsp90ab1, Ccdc149, Pbdc1, Il1r1, Hibch, Abcd1, Slc30a6, Tbl1xr1, Gdf11, Calu, Hes1, Klf15, Sphk2, Slc17a3,
Ier3, Cdk5rap3, Ca14, Slc39a7, Shisa3, Aig1, Cyp2d3, Grhl1, Ak6, Wee1, Pcf11, Fzd1, F5, Smlr1, Cdk7, Ptgr1, Ggct, Slc34a2, Smco4, Rpl23, Wars1, Alg10, Midn, Slc17a1, Gnl2,
Adamts7, Zfp330, Amfr, Myo18a, Ppp2r2b, Sec24d, Smpdl3b, Dclre1b, Rxrg, Gchfr, Snrpb2, Alg2, Tubb6, Slco2a1, Hddc3, Ero1b, B4galt1, Tial1, Tkfc, Cpt1a, Klhl7, Srp19, Nat8f4, Tinagl1, Tex2,
Slc39a14, Mab21l3, Pi4k2a, Mrpl19, Islr, Pdia5, Lrpprc, LOC100911030, Wdr91, Coro1a, Ctcfl2, Mvk, Pkp2, Ccnq, Rab29, Fgb, Serpina3n, Srp9, Ccdc6, Cyp4f17, Dera, Taco1, Eef1b2, Scamp1, Mgst2,
Gatm, Cbfb, Il1b, Cd99l2, Cebpd, Fn3krp, Cybb, Inhbe, Psmd1, Thbd, Man1b1, Ckb, Cited2, Mgmt, Lhpp, Tmed7, Nr2f2, S100b, Cyp7b1, Icam1, Mmp15, Gatb, Actn4, Sh3bgr, Mst1,
Isyna1, Mical2, Zan, Fads2, Snrpe, Slc17a4, Stap2, Cyb5r3, Gstp3, Dnajb9, Ufsp2, Retreg1, Acbd5, Dmgdh, Erp29, Arhgef10l, Erlin1, St6galnac2, Rhobtb1, Asxl2, Ciao2b, Mxi1, C4bpa, Bphl, Cblb,
Ubfd1, Ppp1r21, Lima1, Cyp3a18, Slc25a48, Me1, Grk2, Pabpc4, Incenp, Lrg1, Asap2, Dspp, RPS3A1, Tjp3, Homer1, Lamtor3, Iftap, Atf4, Gtf2b, Uri1, Timp1, Rab5a, Orc2, Kiaa0232, Gosr1,
Tsnax, Slc25a23, Yrdc, Cln5, RT1-Db1, Cilk1, Hes6, Ppif, Rnf19a, Dad1, Serp1, Sf3b5, Btg3, Mapk14, Zfp386, Slco2b1, Fchsd2, Aadac, Nupr1, Csad, Ociad2, Rgs4, Gale, Eipr1, Ssr3,
Selenoh, Pdxkl1, Elovl5, Zswim8, Slc35e1, C15h14orf119, Vps41, Podxl2, Cyp2t1, Fgf21, Phf21a, Slc22a1, Hgfac, Tollip, Myorg, AY036118, Glcci1, Dram1, Agtpbp1, Iyd, Cyp51, Slc10a2, Gcsh, Tgoln2, Pfkfb1,
C5h1orf122, Sec61a1, Kcnh3, Herc3, Git2, Mme, Ppm1k, Mmgt1, Rab6a, Tmem14c, Epcam, Wdr45b, Meis1, P2rx7, Mrps18b, Aass, Slc6a12, Slc7a1, Cdk18, Foxh1, Nectin1, Pcca, Drd2, Nampt, Fga,
Tsku, Tcf25, Shank2, Lrrc8d, Trabd, C5ar1, Acer2, Fer1l5, Rgs5, Smtn, Med7, Oplah, Vipr1, Khdc4, Nt5e, Cdk2ap2, Tnfrsf1a, Abhd1, Etfb, Bet1l, Atp6v0a2, Socs3, Prex1, Zfpl1, Cyp2d4,
Bri3, Dlg4, Cyp26a1, Mios, Clcn5, Nrep, Adi1, Pex5l, Gosr2, Isoc1, Ica1, Ccdc134, Hdlbp, Fabp12, Crem, Cptp, Ptger3, Macrod1, Abca1, Ccl21, Adtrp, METTL7A1, Atrnl1, Spidr, Casp1,
Nme3, Tmem248, St6gal1, Fmo1, Scamp4, Adrb3, Pm20d1, Stk17b, Vegfb, Pdgfra, Ccno, Gar1, Fdxr, Ssr4, Acy3, Hps1, Sparcl1, Mmd2, Mpst, Golgb1, Irf6, Lig3, Acsm3, Aldh1b1, Gnmt,
Serpina7, Mapkapk5, Tmem53, Rnf213, Mapk9, Pus3, Coq8a, Slc11a2, Pkdcc, Efna1, Alkbh5, Slc38a2, Tut7, Tbcel, Ostn, Zbtb1, Veph1, Slc13a3, Hsd11b2, Tbc1d31, Frk, Hspa13, Exosc5, Usp1, Bdh2,
Mex3c, Cldn14, Adss2, Abcg5, Plk2, Mknk2, Nectin3, C5h1orf210, RT1-S3, Rrp8, Stx2, Slc1a4, Tmem176b, Mcl1, Pls1, Olr1, Arl6, Col4a5, Pla1a, Xylt2, Akap8, Taar1, Qprt, Npdc1, Nhsl3,
Ceacam1, Fn3k, Rogdi, Ticam1, Mettl9, Spg21, Klhl25, Lin7a, Atp6v0e2, Pcsk6, Pmepa1, Abtb3, Arf1, Ephx1, Arl6ip1, Il1r2, Pcolce, Decr2, Cdkn2aip, NAIP3, Dusp1, Nudcd1, Mrps33, Itga9, Mif,
Arpc1b, Cdk17, Aqp7, Hsf2, Txndc5, Cfhr1, Ano9, Junb, Dcaf11, Smtnl2, Ces1d, LOC102546572, Acsm2, Ptpn3, Slc22a23, Slc46a1, Pawr, Fahd1, Map2k6, Gfus, Abhd14b, Cks1b, Tsc22d1, Csf2rb, Prkaa1,
Copz1, Rnf170, Eif2ak3, Cyp4f1, Slc25a21, Siah2, Ap1s3, Pah, Golph3l, Apoc4, Plekhf1, N4bp1, Bmp2k, Ccnyl1, Slco1a4, Mturn, Utrn, Lypd1, Smim1, Bcl3, Lpl, C20h6orf136, Lta4h, Heatr4, Cyp7a1,
Pgs1, Ddx19b, Trmt61a, Ptpn2, Gorasp1, Nit1, Pdp2, Hspa5, Gstm1, Gsta3, Slc13a5, Ccnl2, Nadk, Trappc6a, Slc27a5, Sult1e1, Acot4, Slc39a8, Pck2, Pdia6, Id2, Jak3, Kpna1, SLC39A1-PS, Mvp, Serpina3c,
Twsg1, Dnajb11, Enc1, Krtcap2, Map6, Nherf1, Noct, Fam114a2, Dhrs3, Dph3, Dpm1, Slc25a15, Abhd2, Ppa2, Cyb5a, Jpt2, Nras, Slc10a1, Nae1, Qpctl, Hsd17b6, Nat9, Ndrg2, Ugt2b34, Rmdn2,
Zfr, Herpud1, Inhbb, Dnajb5, Bkgd, Slc38a10, Atg2a, Slc25a25, Ltc4s, Bbox1, Bhlha15, Dhx9, Cobl, Mrps27, Ahcy, Akr7a3, Tmem37, Prss23, Heatr6, Hcfc2, Foxa3, Cd59b, Rbfa, Ifi27l2a, Trim27,
Cyp17a1, Adgrl1, Greb1l, Polrmt, Slc25a45, Cert1, Gstk1, Aprt, Mycbp2, Rhobtb3, Acadm, Cyrib, Lmo7, Tars1, Golm1, Tnfrsf12a, Arfip1, Cgn, Cep70, Rapgef5, Lysmd4, Sectm1b, Rin3, Tmlhe, Lancl1,
Tat, Omd, Orm1, B4galt5, Tceal8, Calr, Tfe3, Cotl1, Osbp, Mmp14, Pabpc1, Lims2, Sec23b, Sdc1, Mcee, Cyp4f6, Gckr, Oaz2, Rapgef4, Sdc2, Canx, Fam107a, Ago2, Thnsl2, H2-q7-ps1, Nudt16l1,
Adss1, Btbd2, Flot2, Gstt2, Sec22b, Pnck, Coq10a, Inhba, Fdx2, Anp32a, LOC100365089, Afmid, Nectin2, Cyp8b1, Rhbdf2, Whr1, Mak16, Fgl1, Ints6, Slc41a1, Slc17a5, Gmppa, Cnpy3, Trappc13, Fam3c,
Tmem9b, Gpr180, Mlh1, Apoc2, Zzz3, Tepsin, Mbd3l1, Ly75, Smagp, Pabpc1l2a, Pxdn, Cnpy4, Sema4g, Psd3, Nr1i3, TIC1, Atl3, Ndufa6, Nav2, Brix1, Cyth3, Ptprf, Lsm4, Foxq1, Slc16a13,
Cnih4, Dusp5, Dynlt3, Crot, Wdr74, Dhodh, Pcmtd1, Adora2a, Copg1, Rnpepl1, Irak1, Zfp36l2, Rrbp1, Cmip, Slc25a39, Preb, Gpnmb, Smpd2, Sdsl, Cryz, Amy1, Peli1, Ankrd46, Spc24, Ttpal,
Rnf141, Sec11c, Edem2, Tmem258, Usp2, Slc41a2, Sall1, ZNF436, Cyp3a9, Slc25a17, Gstm2, Gsta4, GM20498, Nr1h4, Gss, Kcnj8, Ifi44l, Atrn, Hexim1, LOC134484068, Anks4b, L3hypdh, Cic, Tdg, Kif16b, St3gal4,
Enpp1, Spop, Zfand2a, Ankh, Steap3, Map4k4, Antxr2, Ethe1, Itgb2, Cyp27a1, Ifitm2, Ndc1, LOC685590, Abcb1a, TRIM34B, Sfpq, Trip4, Apob, Zc3h11a, Obp2b, Echdc3, Tstd1, Adam10, Rex1bd, Srsf5,
Zdhhc14, Tspyl4, Manba, Aldh4a1, Lonp2, Mrpl14, Timm10b, Rpe, Pdlim1, Socs5, Mtmr7, Gstt3, Rpp21, Irf1, Lcn2, Zcchc7, Cyp2f4, Wdr75, Fggy, IFI211, Cinp, Rdh5, Msmo1, Atp11c, Slc44a1,
C2cd2l, Acot13, Fitm2, Agmo, Tubb4a, Nmnat3, Tnfaip2, Pebp1, Wdr41, Adgrf1, Paip1, Cd48, Ddost, St3gal6, Prxl2b, Adprm, Slc16a1, Usp6nl, Bckdhb, Nme2, Gopc, Relb, Tnfrsf21, Adh1c, Hck,
Erg28, Creld2, Ptprd, Slco1a6, Rab17, Nipsnap1, Gjb1, Papss1, Srp54a, Ca3, Slc45a3, Sdf2l1, Net1, Cib2, Akr1d1, Ctf1, Nars1, Rassf1, Tspo, Hdhd2, Cyba, Sod3, Med19, Npas2, LOC102548205,
Smarca5, LOC102556004, Nit2, Uba5, Dnajc10, Col1a2, Rab40b, Stt3a, Serpina6, Sbk1, Rnf217, Adgrv1, Cpn1, Aldh1l1, Stub1, Pde3b, Synpo, Copb1, Gmppb, Eif1a, Ankrd28, Creg1, Pdia4, Angel2, Trim5,
Gsr, C2cd2, LOC501038, Map3k3, Ephx2, Pla2g2a, Tmem38b, Hipk3, Irs3, Rplp0, Chic1, Slc24a4, Srpra, Pcsk9, Tbc1d8, Fam98a, Lyst, Ppp1r3b, Fpgt, Clptm1l, Dcakd, Nme1, Egr1, Lmtk2, Cdip1,
Mdp1, Paqr7, Lpin2, Slc9b2, Zfp395, Zbtb20, Hsd17b10, Add1, Itih4, Fundc2, Gucy1a1, Baz1a, C1rl, Glrx, Fastk, Cdc42ep3, Bdh1, Pagr1, Mreg, Eci2, Tnfaip3, G6pc2, Sowahc, Ces1e, Mapre1,
Trim14, Steap4, Sfr1, Ergic1, Idi1, Yipf3, Cdpf1, Afp, Ca5a, Nans, Hnrnpd, Lgals8, Rcn1, Cryl1, Nufip2, Xpot, Smim24, Actmap, Rint1, Sult1a1, Gpr146, Tmx3, Tom1l2, Per2, Nfkbiz,
Amotl2, Ssr2, Snrnp48, Gsto1, Fam13a, Ccng1, Clic2, Igf2bp3, Hook1, Slc13a4, Atp1b1, Slc16a7, Capg, Il6st, Prkar2a, Otc, Cyp2j3, Cadps2, Prkcz, Pxylp1, Vcl, Gpx1, Rcbtb2, Fndc4, Maob,
Zc3h12a, Gpr108, Angptl4, Fkbp5, Ddx39a, Hgd, Adpgk, Papss2, Ddx21, Alyref, Tkt, Hykk, Nr3c1, Cyp3a2
